Organism: Mus musculus
Source: Enrichr library RummaGEO DrugPerturbations 2025
Set type: genes differentially expressed after treatment with a drug or compound
Resource: https://rummageo.com/

Up-regulated or higher (699):
4933427D14Rik, 6430548M08Rik, Abca1, Abca9, Abcc4, Abhd4, Abraxas2, Acp2, Acta2, Adamts5, Adamtsl2, Adap1, Adcyap1r1, Adgrl4, Adora1, Aftph, Agap1, Agt, Ahnak2, Aif1l, Ak8, Akap3, Aldh1b1, Alpk2, Amer1,
Ampd3, Anapc2, Angptl4, Ankra2, Anxa1, Apbb1ip, Apobec1, Apoe, Arhgap24, Arhgdib, Arhgef10, Arhgef18, Arhgef2, Arhgef25, Arl11, Armcx3, Armcx4, Arrb1, Arsj, Art3, Arvcf, Asl, Asxl1, Atf5, Atf6,
Atf6b, Atg13, Atp11a, Atp6ap2, Atp6v0d1, Atp8a2, Aup1, Axl, B4galnt1, Baalc, Baiap2l1, Bcl9, Bend4, Bend6, Bicral, Bmp4, Bmp6, C1qa, C1qc, C1qtnf7, C2cd2, Cab39l, Cacna1h, Calcrl, Caml,
Camsap3, Cand1, Capn10, Card6, Cavin3, Cbr3, Cbx4, Cbx6, Ccar1, Ccdc8, Ccdc93, Cd200, Cd248, Cd55, Cd63, Cd81, Cda, Cdc42ep1, Cdh22, Cdk19, Cebpa, Cep170b, Cfh, Cfp, Chpf2,
Chst12, Cimap1c, Cited1, Ciz1, Clba1, Clip3, Clptm1l, Clta, Cnih4, Cnksr1, Col14a1, Col18a1, Col5a3, Colec12, Cox19, Creld1, Crh, Crtap, Ctnnb1, Ctsl, Ctsz, Cyb5r1, Cygb, Cyp26b1, Cyp27a1,
Cyp4v3, Cyria, Dact1, Dbnl, Dcbld2, Dcn, Dcp2, Ddhd1, Ddhd2, Ddr1, Depdc7, Dffa, Dhx40, Dhx8, Diras1, Dlg3, Dmxl2, Dnajc10, Dnajc9, Dnase2a, Dok7, Dolpp1, Dpep1, Dpp7, Dpy19l1,
Dse, Dsel, Dstn, Dtx4, Dvl3, Ecm1, Ednra, Eef1a1, Efhd2, Eid2, Eif4ebp2, Elmo2, Entpd2, Nbl1, Epb41l1, Ephx1, Epn3, Eppk1, Ero1a, Etv5, Evc, Exo1, Exog, Faap24, Fads1, Fam110a,
Fam114a1, Fam13a, Fam13b, Fam180a, Fam199x, Fam20a, Fam53b, Fam78a, Fancf, Fbln1, Fbxl16, Fbxl20, Fbxo45, Fbxw8, Fgfr1, Fhad1, Fhdc1, Fhip2a, Fibin, Filip1, Fmo1, Fmo2, Foxn3, Frrs1, FTL,
Fuca2, Furin, Fxyd1, Fzd2, G3bp2, G6pdx, Gab3, Gabarapl1, Gabrg3, Galk2, Galns, Galnt15, Galnt18, Galnt4, Gas6, Gata1, Gata4, Gba1, Gclc, Gclm, Gcm2, Gcnt1, Ggact, Gk5, Gli1,
Glrx2, Gltp, Gmps, Gnptab, Golph3l, Gpank1, Gpr119, Gpr183, Gpr65, Gprin2, Gpx1, Gpx3, Grk3, Grk5, Grpel2, Gsdme, Gse1, Gtf2a1, Gtf2e1, Hacd3, Hagh, Haus8, Hax1, Hebp2, Helq,
Hesx1, Hexim1, Hmgb2, Hnrnpul2, Hs1bp3, Hs3st1, Hsd17b12, Hsd3b7, Htra3, Htra4, Iah1, Dap, Icam4, Ids, Iffo1, IFI27L2, Ifi35, Ifit2, Ifngr1, Igbp1, Igf1, Igf1r, Igfbp4, Igfbp6, Igfbpl1,
Igsf3, Igsf6, Ikbkg, Il16, Il20ra, Impdh2, Inpp1, Inpp5j, Ints3, Ipo9, Iqgap2, Irx1, Islr, Itga3, Itih5, Jam2, Jpt1, Kalrn, Kansl3, Kcnab2, Kcnab3, Kcnc1, Kcne1, Kctd16, Kdm5c,
Kif1a, Kif26b, Kif7, Klhl13, Klhl20, Kmo, Krt80, Lad1, Lamp1, Lca5, Lcn2, Ldlrap1, Lgals3bp, Limd1, Lipa, Liph, Lpar1, Lpar3, Lpxn, Lrp10, Lrrcc1, Lrrk1, Lsp1, Ltbp4, Ltn1,
Lum, Ly96, Maf, Man1a, Man2b2, Map1a, Gck, Marchf1, Marcks, Matn2, Mbtps1, Me2, Mertk, Mfge8, Mfsd11, Mfsd6, Mgam, Mgp, Mical1, Mlec, Mocos, Mrps23, Msh6, Msrb1, Mt3,
Mtf2, Mxra8, Mybpc2, Mycbpap, Mylk2, Myo3b, Myo5a, Nadk, Nagpa, Nap1l3, Napepld, Napg, Narf, Nbr1, Ncdn, Nceh1, Ncf1, Ndfip1, Ndnf, Drg1, Ndrg3, Nectin4, Nek8, Nfam1, Ngef,
Arc, Nop2, Cnp, Nptxr, Nr0b2, Nr1h3, Nrtn, Nrxn2, Nubp1, Nudt5, Nup42, Nup62, Ocrl, Oprd1, Or13d1, Osbpl11, Osbpl5, Osgin2, P2rx5, P2rx7, Pabpc4l, Pacs2, Padi4, Pamr1, Pank3,
Pard6b, Parp10, Parp16, Patz1, Pcdh10, Pcdh18, Pck2, Pcolce2, Pde12, Pde1a, Pdgfra, Pdk3, Pdlim2, Pdpk1, Pdzd2, Pdzrn3, Pecam1, Pfkp, Pgam1, Pgd, Pgm3, Pgm5, Pgpep1, Phc3, Pheta1,
Phldb2, Pi15, Pid1, Pigs, Pip4k2a, Pip5k1c, Pak1, Pla2g4a, Pla2g7, Plekha7, Plekhf2, Plin2, Plin3, Poc5, Polr3g, Pop4, Prcd, Prdx1, Prkaca, Prkcz, Prps2, Prr12, Prr13, Prrg2, Prrx2,
Psip1, Psmd4, Ptar1, Ptbp1, Ptgfrn, Ptk2b, Ptms, Ptpn11, Ptprf, Ptpro, Pura, Pvalb, Pygo1, Rab13, Rab32, Rab7b, Rabep2, Ralbp1, Rangap1, Rasa3, Rasef, Rasl11b, Rassf7, Rbm27, Rbm45,
Rcc2, Rcn3, Rdh10, Retreg2, Rfxank, Rgs12, Rgs6, Rin2, Rassf4, Rita1, Rmdn3, Rnase4, Rnd3, Rnf181, Rnf8, Ro60, Rogdi, Ropn1, Rpgrip1l, Rph3al, Rpp25, Rragd, Rubcnl, Rusc1, Rusf1, S100a13,
Sall4, Samd10, Scamp5, Scn7a, Scpep1, Scx, Sdc2, Sdccag8, Selenoi, Selenom, Sema5a, Sema6d, Sephs2, Sla, Septin6, Sfmbt2, Sgtb, Sh3bp5, Sh3d19, Shisa5, Shld3, Shroom3, Sidt2, Siglec1, Sinhcaf,
Sirpa, Ski, Skic3, Skida1, Slc17a7, Slc19a2, Slc1a3, Slc25a19, Slc25a5, Slc27a4, Slc31a2, Slc35b4, Slc35d2, Slc38a1, Slc39a13, Slc43a2, Slc44a3, Slc45a4, Slc4a2, Slc4a5, Slc6a6, Slc7a5, Slc8b1, Slc9a9, Slc9d1,
Slco2b1, Slk, Sltm, Smarcal1, Smoc2, Smtnl1, Snta1, Sntg1, Snx18, Snx2, Snx30, Snx33, Socs7, Xdh, Sorl1, Spef2, Spire1, Spock2, Spon1, Sppl2a, Spring1, Sprtn, Spsb3, Spta1, Sqstm1,
Srd5a3, Srrm4, Srxn1, Ssh2, St3gal5, St6galnac2, St6galnac4, Stk38, Ston1, Sulf1, Susd3, Sv2a, Syngr1, Sypl2, Syt11, Syt9, Sytl2, Tacc2, Tada2b, Tbc1d1, Tbc1d14, Tbc1d24, Tbc1d25, Tbc1d2b, Tbc1d5,
Tbrg1, Tceal9, Tdrp, Tek, Tekt5, Tfap4, Tgfa, Tgfbr2, Tifab, Timm10, Timp2, Tjap1, Tlr5, Tlr6, Tmed3, Tmem116, Tmem144, Tmem176b, Tmem209, Tmem237, Tmem35a, Tmem41a, Tmem43, Tmem51, Tnfrsf12a,
Tnip1, Tnni1, Tnnt3, Tnr, Tns3, Tom1l2, TP53BP2, Tpgs1, Tph2, Tpmt, Tpp1, Trh, Trib2, Tril, Trim26, Trnp1, Tsen2, Ttll11, Tuba1c, Tubd1, Tulp3, Txnrd1, Uba2, Ubiad1, Uchl1,
Ucp2, Unc119b, Unc13c, Usp11, Usp20, Utp14a, Vav1, Vhl, Vkorc1, Vsig4, WASHC2C, Wdr19, Wdr47, Wdr6, Wdr72, Wdr82, Wdr91, Wfs1, Wipi2, Wnt9a, Xpc, Ypel4, Zbtb14, Zbtb5, Zbtb8os,
Zc3hav1l, Zcchc3, Zdhhc2, Zdhhc5, Zeb2, Zfhx2, Zfp142, Zfp346, Zfp385a, Zfp574, Zfp608, Zfp647, Zfp672, Zfp703, Zkscan4, Zkscan5, ZNF180, ZNF248, ZNF251, ZNF324, Zscan29, Zw10

Down-regulated or lower (819):
Aamp, Abca12, Abcb8, Abcd3, Abhd11, Abl1, Ablim2, Acaa2, Acadl, Acadm, Acads, Acat1, Aco2, Acss1, Actg1, Actr3b, Adgrl1, Adgrl2, Adk, Adsl, Afap1l1, Aff2, Agl, Ahsa1, Ak1,
Ak3, Ak4, Akap12, Akap6, Akr1b1, Aldh4a1, Aldoa, Amot, Angpt1, Angptl1, Ank, Ankrd17, Ankrd33b, Anks1, Ano10, Ano8, Antxr2, Anxa6, Apln, Apmap, Arap3, Arel1, Arf5, Arfgef1, Arhgef15,
Arih2, Arl5b, Arl6ip4, Art1, Art4, Asb15, Asb18, Asb2, Asb5, Asrgl1, Ate1, Atg10, Atp2b3, Atp5f1a, Atp5mc3, Atp5pb, Atp5po, Atp8a1, Atxn1, Aurkaip1, B3galnt2, Bag6, Banf1, Bcat2, Bche,
Bckdha, Bcl2l11, Bcl2l13, Bcl7b, Bcs1l, Bdh1, Bend5, Bicd1, Birc6, Bltp2, Bod1, Braf, Brwd1, Btbd18, Bzw2, C1qbp, Cabcoco1, Cables1, Cacna2d1, Cacng6, Cadm4, Camk2d, Camk2g, Canx, Capn3,
Capn7, Capns1, Carf, Carm1, Cc2d2a, Ccbe1, Ccdc117, Ccdc141, Ccl2, Ccn1, Ccnh, Ccnl1, Ccrl2, Cdc37, Cdh2, Cdh23, Cdin1, Cdk16, Cdkal1, Cdnf, Cep85l, Chac2, Chd1l, Chpt1, Chrm2,
Chrna10, Cib3, Cirbp, Clasp2, Clec3a, Clip2, Clpb, Clybl, Cmbl, Cmya5, Cnn2, Cntn5, Col4a5, Cop1, Cops8, Coq10b, Coq5, Coq8a, Cox5b, Cox7c, Cpe, Cpeb4, Cradd, Crebbp, Cs,
Csde1, Csnk2a1, Ctnna3, Ctu2, Cubn, Cul3, Cul5, Cyb5r2, Dbh, Dcaf6, Dcaf8, Dcakd, Dctn6, Dcxr, Ddx5, Ddx59, Decr1, Dennd5b, Dhps, Dip2c, Dlgap4, Dlst, Dnaja2, Dnaja3, Dnajb12,
Gpt, Dpf3, Dpysl4, Drc11, Dsc2, Dspp, Dtnbp1, Dync2h1, Dyrk1b, Dysf, Ebag9, Ecel1, Ech1, Echdc2, Echdc3, Echs1, Ecpas, Eef2k, Eepd1, Efcab3, Efnb3, Egf, Egr1, Egr3, Eif4e,
Eif4g1, Eif4g2, Eif5a, Eloc, Emc2, Eml2, Eno3, Epdr1, Epha4, Epm2a, Eral1, Erc1, Eri3, Erf, Etfa, Ethe1, Extl3, Fabp3, Fam131a, Fam167a, Fam174b, Fam20b, Fam222a, Fam234a, Fars2,
Fat3, Fbxl17, Fbxo3, Fbxo32, Fdft1, Fer, Fermt2, Fgf13, Fignl2, Fkbp3, Fkbp4, Flii, Flot1, Fnip2, Fosb, Fosl2, Foxa1, Frmd4a, Frs3, Fundc2, Fxr1, Fxyd1, Fyco1, Fyttd1, G6pc3,
Gab1, Galm, Galnt17, Galnt7, Gapdh, Garnl3, Gas2, Gcn1, Gdpd5, Gfm2, Ghitm, Ghrl, Gja3, Gjb4, Glg1, Cycs, Gmnn, Gmpr, Gna12, Gng5, Got2, Gpcpd1, Gphn, Gpn3, Gpr146,
Gpr155, Gpr157, Gramd1b, Gramd4, Grb14, Grb2, Grsf1, Gstz1, Gtf2a2, Gtpbp6, Hacd1, Hadh, Hand2, Hdac3, Hdac4, Hdac9, Hdlbp, Hectd4, Herc3, Hint3, Hivep2, Hmcn1, Hmgn2, Hnrnpa1, Hnrnpd,
Homer1, Hprt1, Hsd11b1, Hsd17b10, Hsd17b4, Hsd17b7, Hsd17b8, Hspa9, Hspd1, Hspe1, Iars2, Id1, Ide, Idh2, Idh3b, Idh3g, Ier2, Ier3ip1, Ifngr2, Ift81, Igsf23, Il10rb, Il15, Immp2l, Immt,
Impact, Inpp4b, Inppl1, Ipo13, Irak2, Iscu, Itga6, Itgb1bp2, Itgb6, Ivns1abp, Jag2, Jak1, Jam3, Jph1, Junb, Kansl1l, Kat2b, Kcna4, Kcna7, Kcnip2, Kcnn2, Kcnq2, Kctd9, Kdelr2, Khdrbs3,
Kif16b, Kif21a, Kif26a, Kif6, Kiz, Klf12, Klf4, Klhdc1, Klhl3, Klhl30, Klhl32, Kmt2d, Kpna1, Kpna3, Krt222, Kxd1, Lactb, Lactb2, Lama2, Lama5, Larp4, Lbh, Lclat1, Ldaf1, Ldha,
Ldhb, Dld, Lgi1, Lgi2, Lifr, Lims1, Lix1l, Lmbr1, Lmo7, Lpin1, Lpl, Lrba, Lrch1, Lrpprc, Lrrc34, Lrrc39, Lrrc4b, Lrrtm3, Lrtm1, Lsmem1, Ltbp1, Luc7l2, Lynx1, Lzts3, Macf1,
Magi3, Magohb, Maml1, Maml3, Maob, Map2k6, Map3k4, Marchf2, Marchf6, Mast2, Mb, Mbd2, Mbd5, Mccc2, Mcl1, Mdh1, Me3, Med12l, Med16, Mef2a, Mef2c, Memo1, Metap1, Mfsd2b, Mgll,
Micall2, Mkks, Mkrn2, Mlf1, Mlip, Mmachc, Mon2, Mreg, Mrpl4, Mrpl48, Mrpl50, Mrpl58, Mrpl9, Mrps26, Mrps28, Msh3, Msi1, Msrb3, Mss51, Mtcl1, Mterf2, Mtif2, Mtm1, Mtres1, Mtx2,
Muc4, Mvb12b, Myadm, Myl3, Mylk4, Myo1b, Myo5b, Naca, Nacc2, Nav2, Naxe, Nbea, Nckap5, Ncoa2, Ndrg2, Ndufa10, Ndufa3, Ndufa9, Ndufb3, Ndufb5, Ndufs1, Ndufs4, Ndufs8, Ndufv2, Ndufv3,
Nectin1, Nelfcd, Nes, Nfia, Nfix, Nfkbiz, Nlrx1, Nmnat3, Nod2, Nol6, Nostrin, Notch1, Nova2, Noxred1, Npepl1, Npepps, Nptn, Nqo1, Nr3c2, Nr4a1, Nsun4, Nt5c1a, Nt5c3, Ntsr2, Nudcd3,
Nup98, Oat, Odaph, Ogdh, Ogfod3, Ogn, Opa1, Opa3, Optn, Osbp, Osbpl5, Osbpl6, Otud1, Oxnad1, Oxsr1, Pacs1, Pacsin2, Pacsin3, Pald1, Papln, Pbx1, Pcare, Pcca, Pcf11, Pcnx1,
Pcyt2, Pde11a, Pde3a, Pde4a, Pde4b, Pde7a, Pdhb, Pdk1, Pdk2, Pdlim7, Pdp1, Pdpr, Pebp1, Pex10, Pex19, Pfkm, Pgam2, Pgap2, Pgm1, Phb2, Phkb, Phldb1, Phlpp1, Phyh, Pias4,
Pigz, Pitpnc1, Pitpnm2, Pitrm1, Pkia, Pkig, Pkm, Pla2g2c, Pla2g4e, Plaur, Plcb1, Plce1, Plcg1, Plcl2, Plekha5, Plekhd1, Plekhf1, Plk5, Pln, Plpbp, Plxna2, Plxnb3, Plxnd1, Pnck, Pnpla8,
Pnrc1, Poldip2, Polq, Pou3f2, Pou4f1, Ppa2, Ppara, Ppargc1b, Ppm1a, Ppm1k, Ppp1r14c, Ppp1r18, Ppp1r9a, Ppp2r1a, Ppp2r3a, Ppp2r5c, Ppp3ca, Ppp3r1, Ppp6r2, Prdx2, Prdx3, Prickle3, Prkab1, Prkce, Prkd1,
Prlr, Prpf40b, Prr29, Prrg1, Prrx1, Psmb2, Psme4, Pstk, Ptcd3, Ptprm, Pygb, Pygm, Qdpr, Qki, Rab10, Rab11a, Rab1b, Rab21, Rab28, Rabggta, Ralgapa2, Ramp3, Rangrf, Rap1gap2, Rapgef4,
Rapgef5, Rasal2, Rasip1, Raver2, Ret, Rhobtb1, Rhot1, Ric8b, Ripor2, Rlf, Rnf11, Rnf13, Rnf150, Rnf166, Rnf212b, Robo2, Ror1, Rorc, Rp9, Rpl3l, Rps6ka5, Rps6kl1, Rrbp1, Rsrc2, Rsrp1,
Rtf1, Ryr3, S1pr3, Sars2, Scarf1, Scn4a, Sdad1, Sdhb, Sdhc, Sdr39u1, Sel1l3, Selenot, Senp7, Septin9, Sertad1, Setbp1, Sfr1, Sgca, Sh2b3, Sh3glb1, Shank3, Shb, Shmt2, Sik1, Slc12a5,
Slc20a1, Slc22a3, Slc25a11, Slc25a20, Slc25a46, Slc2a12, Slc30a9, Slc35b1, SLC35E2B, Slc44a2, Slc9b1, Slf1, Smap2, Smc1b, Smim36, Smim7, Smtn, Smyd1, Snai3, Snapin, Snd1, Snrpn, Spmip7, Sptb, Srgap2,
Srrm2, Srsf3, Srsf5, St6galnac3, St6galnac6, St8sia5, Stard13, Stau2, Suclg1, Suclg2, Sumo1, Swi5, Syne1, Synj2, Syvn1, Tafa3, Tafa5, Tafazzin, Tarbp2, Tbrg4, Tcaim, Tcea3, Me1, Tecr, Tenm2,
Tesc, Tfb1m, Tfg, Thap12, Thra, Timm44, Timm8b, Tmed1, Tmeff1, Tmem117, Tmem120b, Tmem126a, Tmem196, Tmem200b, Tmem266, Tmem38a, Tmem65, Tnfaip8, Tnni3k, Tnnt2, Tnrc6c, Tollip, Tpd52l1, Tpi1, Tpm1,
Tra2b, Trappc9, Trdn, Trim63, Trim72, Triobp, Trip10, Trmt5, Trpc3, Trpc4ap, Trpt1, Tsc2, Ttc19, Tufm, Tulp2, Txn2, Ubald1, Ube2d1, Ube2d3, Ube2e3, Ube2g1, Ube3a, Ube3b, Ubqln1, Ubr3,
Ubxn2a, Ucn2, Uqcc1, Uqcrb, Uqcrc1, Uqcrc2, Ushbp1, Usp13, Usp24, Usp40, Vars2, Vdac1, Vdac3, Vegfa, Vldlr, Vps13a, Vps13d, Vps8, Vwa8, Wif1, Wrap73, Wsb2, Wt1, Wwox, Xpo7,
Yipf7, Ywhae, Zbtb18, Zc3h12a, Zcrb1, Zfand1, Zfp106, Zfp445, Zfp46, Zfp521, Zfp536, Zfp618, Zfp655, Zfpm2, Zfta, Zmym3, Zmynd10, ZNF23, Znrf1

Set: GSE252857 1 V 0 PREDNISONE MOUSE
Study: GSE252857
